# Up-regulated Genes In The Heart Of Dox Treated FRDAkd Mice At 16 Wk GSE98790

Organism: Homo sapiens
Source: Enrichr library HDSigDB Human 2021
Set type: gene signatures collected for Huntington's disease research
Resource: https://www.hdinhd.org/

Genes (631):
ABCC3, ABI1, ACER3, ACOT9, ACSL5, ACTB, ACTN1, ACTR3, ADAM8, ADAM9, ADAMTS2, ADAMTS5, ADGRE1, AEBP1, AHNAK2, AIF1, AKR1A1, AKR1B10, AKR1B15, ALDH1A2, ALDH3B1, ALDH3B2, ALG5, ALOX5AP, ANGPTL2,
ANKRD1, ANLN, ANPEP, ANTXR1, ANXA1, ANXA2, ANXA2P2, ANXA3, ANXA5, AOPEP, APAF1, APOD, APOE, ARF6, ARG1, ARHGAP30, ARHGAP45, ARHGDIB, ARL11, ARL6IP1, ARMCX2, ARPC1B, ARPC3, ARPC4, ARPC5,
ARRB2, ARRDC4, ASAH1, ATF4, ATP1B3, ATP6AP2, ATP6V1A, ATP6V1H, ATP8B1, AXL, B9D1, BCAT1, BGN, BHLHE40, BICC1, BIN1, BIRC5, BLVRB, BMP1, BMPER, BOLA2, BOLA2B, BRIX1, BTK, BUD31,
C1QA, C1QB, C1QC, C4A, C4B, C4B_2, CALM2, CALM3, CAPG, CASP1, CASP4, CASP5, CAVIN3, CBFB, CBR3, CCDC80, CCL15, CCL18, CCL2, CCL21, CCL23, CCL3, CCL3L1, CCL3L3, CCL4,
CCL4L1, CCL4L2, CCL7, CCL8, CCN4, CCN5, CCNB1, CCR5, CD248, CD300LD, CD300LF, CD44, CD52, CD53, CD63, CD68, CD84, CD86, CDC20, CDC42, CDC42SE1, CDCA3, CDCA4, CDCA7, CDK1,
CDK2, CDR2, CDT1, CERCAM, CERS2, CFDP1, CFP, CH25H, CHSY1, CIB1, CIBAR1, CKLF, CLEC4A, CLEC4C, CLEC4D, CLEC6A, CLEC7A, CLIC5, CLTA, CMPK1, CMTM3, CMTM7, CNN3, COL16A1, COL1A2,
COL3A1, COL4A2, COL5A1, COL6A1, COLGALT1, CORO1A, CORO1B, CORO1C, COTL1, COX7A2, COX7A2P2, CP, CSF1, CSRP1, CSTB, CTPS1, CTSB, CTSC, CTSH, CTSK, CTSZ, CXCL1, CXCL16, CXCL2, CXCL3,
CYB561, CYBA, CYGB, DAB2, DAP, DCAF13, DCN, DHX15, DHX32, DNMT3L, DPEP2, DPP7, DPYSL3, DTYMK, DYNLL1, E2F1, EBPL, ECM1, EDNRB, EEF1E1, EFEMP2, EGR1, EIF1AX, EIF1AY, EIF4A1,
EIF4EBP1, EIF6, ELOVL1, EMP1, EMP3, ENDOD1, ENPP1, ESM1, ESYT1, EVI2A, F13A1, F2R, FAAP20, FAM111A, FAM114A1, FBLN2, FCF1, FCGR2A, FCGR2B, FCGR2C, FCGR3A, FCGR3B, FCN1, FCN2, FEN1,
FGL2, FHL1, FKBP10, FKBP11, FLNA, FOLR2, FOLR3, FRZB, FSCN1, FSTL1, FXYD5, FXYD6, FXYD6P3, GASK1B, GCLM, GDF15, GLIPR2, GMDS, GMFG, GNB1, GNL3, GNPTAB, GPNMB, GPR176, GPX1,
GPX7, GPX8, GRN, GUSB, H2AC12, H2AC4, H2AC7, H2AC8, H2AZ1, H3-3A, H3-5, HBEGF, HDAC1, HEXB, HFE, HK3, HMGB2, HMGN3, HMGN5, HMOX1, HPRT1, HSD17B12, HVCN1, ICAM1, IER3,
IER5L, IFI30, IFIT3, IFITM1, IFITM2, IFITM3, IGF1, IGFBP7, INHBA, ITGA5, ITGB3BP, JUNB, KCNAB2, KCNK13, KDELR2, KDELR3, KLHL6, LAMP2, LAPTM5, LAT2, LCN2, LCP1, LGALS3, LGALS3BP, LGALS9,
LGALS9B, LGALS9C, LGMN, LHFPL2, LHFPL6, LIG1, LIMA1, LITAF, LMNA, LOX, LOXL1, LOXL2, LPAR1, LPAR6, LPXN, LRP12, LSP1, LUM, LXN, LY86, LY9, LYVE1, LYZ, M6PR, MAD2L1,
MAGED2, MAN2B1, MARCKS, MARCKSL1, MCAM, MCFD2, MCM4, MCM5, MCM6, MEDAG, MEOX1, METTL9, MFAP5, MFSD1, MLLT11, MMP10, MMP12, MMP14, MMP2, MMP23B, MMP3, MOGS, MPP1, MRC1, MS4A6A,
MS4A6E, MS4A7, MSN, MT1X, MT2A, MTDH, MTPN, MVP, MXRA8, MYL6, MYO1F, NANS, NAP1L1, NARS1, NCF4, NCKAP1L, NECAP2, NECTIN3, NFKBIZ, NGF, NHP2, NIBAN2, NIFK, NIP7, NME1,
NMRAL1, NNMT, NOL12, NOP58, NPM1, NPM3, NRROS, NUBP1, NUDT5, NUPR1, NUSAP1, OLFML1, OLFML3, ORC6, OSMR, OSTC, P2RY13, P2RY6, P3H3, PABPC1, PABPC3, PACRG, PAMR1, PANX1, PBK,
PCOLCE, PCOLCE2, PDE1A, PF4, PF4V1, PFN1, PHF11, PHLDA3, PIP4K2A, PLA1A, PLA2G15, PLAC8, PLD4, PLEKHO2, PLSCR1, PMP22, PNO1, PPIC, PPP2R5C, PRC1, PRCP, PRDX1, PRDX4, PRELID1, PRKCB,
PROS1, PRPF38A, PSAT1, PSMA4, PSMA5, PSMA7, PSMD11, PSMD14, PSMD8, PTBP1, PTGIS, PTN, PTPN18, PTPN6, PTX3, PXYLP1, RAB15, RAB32, RAB5C, RAB7B, RAB8B, RAP1B, RAP1BL, RBM3, RBMS3,
RCN3, RENBP, RGS10, RHOC, RHOG, RNASE4, RPL12, RPL13A, RPL19, RPL3, RPL30, RPL36A, RPL36AL, RPL38, RPL39, RPL7A, RPS16, RPS26, RPS26P11, RPS5, RPS6KA1, RPS6KA4, RPS7, RRAS, RRBP1,
RRM1, RTN4, S100A11, S100A4, S100A6, SAMD9L, SASH3, SAT1, SDC2, SDC3, SDCBP, SEC13, SEC61B, SEC61G, SELENOF, SELPLG, SEPTIN9, SERP1, SERPINA3, SERPINB6, SERPINF1, SERPING1, SERPINH1, SERTAD1, SFT2D1,
SH3BGRL, SH3BGRL3, SH3BP2, SH3GL1, SHISA5, SIGLEC1, SIGLEC24P, SIGLECL1, SIRPA, SIRPB1, SIRPG, SKAP2, SLA, SLAMF9, SLC11A1, SLC15A3, SLC35B1, SLC35B3, SLC40A1, SLC48A1, SLC66A3, SLC7A5, SMARCB1, SMIM29, SMIM41,
SNAI1, SNRPD1, SNRPG, SNRPGP15, SNX10, SNX2, SNX7, SOAT1, SOCS3, SPAG5, SPARC, SPCS3, SPG21, SPHK1, SPIC, SPP1, SPRR1A, SPRR1B, SRA1, SRI, SRM, SRPX, SRPX2, SRSF2, SSR2,
SSR4, STAB1, STAT3, SULF1, SVEP1, SYNPO2L, TBXAS1, TCEAL8, TCF21, TCIRG1, TFRC, TGFB2, TGFBI, TGFBR1, TGFBR2, THBS2, THG1L, THY1, TIMP1, TIPIN, TLR2, TLR7, TMBIM1, TMED3, TMEM176B,
TMEM43, TMEM51, TMEM87A, TMEM97, TMSB10, TMSB4X, TNC, TNFRSF11B, TNXA, TNXB, TOP2A, TPM1, TPM3, TPM4, TREM2, TRIL, TRIM47, TRIQK, TSPO, TTC27, TUBA1A, TUBA1B, TUBB, TUBB2A, TUBB2B,
TUBB6, TXNDC5, TYMS, TYROBP, UAP1L1, UCK2, UHRF1, UNC93B1, USP18, USP41P, VAMP7, VAT1, VAV1, VCAM1, VIM, VKORC1, VMP1, VPS29, VSIG4, VWA5A, WDR1, WIPF1, WLS, YWHAB, YWHAZ,
ZEB2, ZFAND2A, ZNF136, ZNF333, ZNF670, ZYX

Study: GSE98790
